Organism: Homo sapiens
Source: CM4AI KOLF21J CRISPRi Gene Perturbation Atlas, Harmonizome

Up-regulated genes (232):
A1CF, ABCC3, ABHD15, ACP3, ADAM12, ADAM29, ADAMTS15, ADH4, AGTPBP1, AJM1, AKNAD1, ALX1, ANGPTL2, ANKRD62, APOBEC3A, ARHGEF38, ARMCX1, ARMS2, ASB10, ATF6, ATOH1, BDH2, BHLHA9, BMPR1B, BTLA,
C19orf44, C5AR2, CAB39L, CAND1, CAND2, CARD9, CCDC83, CCDC9B, CD101, CD300A, CD8A, CEMIP, CES4A, CFAP119, CLASP1, CROT, CTXND2, CXCR6, CYP2E1, CYP4F12, DCAF11, DENND2C, DERL2, DLK1, DNAH10,
DNAH8, DPH2, DUSP13B, EARS2, EBI3, ELFN1, EPS8, ETNPPL, FAM167A, FAM241A, FAM53C, FBXO47, FCSK, FGFBP1, FKBP1C, FLYWCH1, FMOD, FNDC3A, FOXD1, FPR2, FPR3, FRK, GADD45B, GBA2, GDF6,
GHRH, GLIPR1L2, GOLGA6B, GPLD1, GPR21, GPR6, GPX8, GUCY2F, GYPB, GYS2, HEPH, HLA-DMB, HMX2, HORMAD1, HS3ST6, HUS1B, IDI2, IDO2, IFI16, IGFL2, IL10RA, IL17F, IL22RA1, IMPG1, INPP5K,
IRF4, IRF8, ISL1, ITGA11, ITGB3, IZUMO4, KIAA1328, KIF17, KIF5C, KLLN, KRTAP13-4, LCT, LMAN1L, LMO2, LOC114841035, LOXL3, LRRC61, LRRCC1, LRRIQ3, LRRN4CL, LRTM3, MAP3K21, MARCOL, MB, MEIS2,
MGARP, MIGA1, MOG, MOV10, MPIG6B, MROH5, MRPS35, MT1A, MUCL3, MYADML2, MYCBP, MYMK, NAA60, NAT1, NCEH1, NCF1, NEU4, NRIP2, NUTM2A, NXPE1, OPRK1, OR1L8, OTP, OXGR1, PABPC4L,
PCDHB1, PDCD1, PDE7B, PENK, PEX14, PGBDF, PHLPP2, PHOSPHO1, PHOX2A, PLA2G2A, PLD5, PLK5, PMS1, PNLDC1, PNLIPRP1, PNMA5, PNMA8C, PNN, PODXL2, POF1B, POLM, PPARD, PPP1R14C, PPP1R15A, PRPH,
PSKH2, PVRIG, PXT1, PYROXD2, RADIL, RAPSN, RDH14, REEP1, REPIN1, RGPD3, RHOJ, RHOXF2, RSPH4A, RTN4RL1, RUNX1T1, SAMD9, SCN2B, SEC14L1, SH2D4B, SH3TC2, SHOX2, SLC10A4, SLC13A3, SLC25A36, SLC2A9,
SLC46A3, SLC7A9, SMARCA2, SMYD1, SPMIP10, SPMIP4, SPTLC3, SRPRA, STRN, SUN3, SV2C, TACR2, TCEANC, TERB1, TEX11, TFCP2, THEM4, TIMM50, TNFAIP3, TNFRSF6B, TRPC7, TSPAN1, TTLL10, UBQLN2, UBQLNL,
VEZT, VPREB3, ZAN, ZBED1, ZBTB42, ZNF728, ZNRF3

Silenced gene: VPS26A
